# CPC016 NEU 24H-aminopurvalanol a-10.0

Organism: Homo sapiens
Source: Enrichr library LINCS L1000 Chem Pert
Set type: genes differentially expressed after treatment with a drug or compound
Resource: https://clue.io/

Up-regulated or higher (59):
- ADAMTS8 (ADAM metallopeptidase with thrombospondin type 1 motif 8)
- AGRN (agrin)
- ALOX5AP (arachidonate 5-lipoxygenase activating protein)
- ARHGAP28 (Rho GTPase activating protein 28)
- ATG9A (autophagy related 9A)
- ATP2A3 (ATPase sarcoplasmic/endoplasmic reticulum Ca2+ transporting 3)
- ATP6V0B (ATPase H+ transporting V0 subunit b)
- ATP6V0E1 (ATPase H+ transporting V0 subunit e1)
- AVEN (apoptosis and caspase activation inhibitor)
- BBS10 (Bardet-Biedl syndrome 10)
- BMP15 (bone morphogenetic protein 15)
- BMP3 (bone morphogenetic protein 3)
- BTF3 (basic transcription factor 3)
- CBLL1 (Cbl proto-oncogene like 1)
- CCHCR1 (coiled-coil alpha-helical rod protein 1)
- CCND2 (cyclin D2)
- CDC14B (cell division cycle 14B)
- CDK10 (cyclin dependent kinase 10)
- COX7C (cytochrome c oxidase subunit 7C)
- CPA2 (carboxypeptidase A2)
- CREB3L1 (cAMP responsive element binding protein 3 like 1)
- DDX31 (DEAD-box helicase 31)
- DPYSL4 (dihydropyrimidinase like 4)
- DUSP22 (dual specificity phosphatase 22)
- ECEL1 (endothelin converting enzyme like 1)
- ETF1 (eukaryotic translation termination factor 1)
- GFAP (glial fibrillary acidic protein)
- GNAT1 (G protein subunit alpha transducin 1)
- HEMK1 (HemK methyltransferase 1, mitochondrial release factors N(5)-glutamine)
- HUS1 (HUS1 checkpoint clamp component)
- IGFBP1 (insulin like growth factor binding protein 1)
- INHBE (inhibin subunit beta E)
- JMJD7 (jumonji domain containing 7)
- KAT7 (lysine acetyltransferase 7)
- KHDRBS3 (KH RNA binding domain containing, signal transduction associated 3)
- LIMCH1 (LIM and calponin homology domains 1)
- MAP2K2 (mitogen-activated protein kinase kinase 2)
- MEIS3P1 (Meis homeobox 3 pseudogene 1)
- MFSD1 (major facilitator superfamily domain containing 1)
- MROH9 (maestro heat like repeat family member 9)
- MT1G (metallothionein 1G)
- MTMR7 (myotubularin related protein 7)
- NBR1 (NBR1 autophagy cargo receptor)
- NCR3 (natural cytotoxicity triggering receptor 3)
- NOL3 (nucleolar protein 3)
- NR4A2 (nuclear receptor subfamily 4 group A member 2)
- NRF1 (nuclear respiratory factor 1)
- NRSN2 (neurensin 2)
- NRTN (neurturin)
- OLFML2B (olfactomedin like 2B)
- P4HA2 (prolyl 4-hydroxylase subunit alpha 2)
- PLCB3 (phospholipase C beta 3)
- PRY (PTPN13 like Y-linked)
- RASGRF1 (Ras protein specific guanine nucleotide releasing factor 1)
- RBM15B (RNA binding motif protein 15B)
- RNF34 (ring finger protein 34)
- TNFAIP8 (TNF alpha induced protein 8)
- UBAP2L (ubiquitin associated protein 2 like)
- ZRSR2 (zinc finger CCCH-type, RNA binding motif and serine/arginine rich 2)

Down-regulated or lower (66):
- ACSL5 (acyl-CoA synthetase long chain family member 5)
- ADGRB3 (adhesion G protein-coupled receptor B3)
- AICDA (activation induced cytidine deaminase)
- ALDH3A2 (aldehyde dehydrogenase 3 family member A2)
- ALDH4A1 (aldehyde dehydrogenase 4 family member A1)
- AP1S1 (adaptor related protein complex 1 subunit sigma 1)
- AP1S2 (adaptor related protein complex 1 subunit sigma 2)
- APMAP (adipocyte plasma membrane associated protein)
- APOC4 (apolipoprotein C4)
- APOE (apolipoprotein E)
- ASCL1 (achaete-scute family bHLH transcription factor 1)
- ASGR2 (asialoglycoprotein receptor 2)
- ASPH (aspartate beta-hydroxylase)
- ATG13 (autophagy related 13)
- ATN1 (atrophin 1)
- ATP2A3 (ATPase sarcoplasmic/endoplasmic reticulum Ca2+ transporting 3)
- AUP1 (AUP1 lipid droplet regulating VLDL assembly factor)
- BPIFA1 (BPI fold containing family A member 1)
- BRCA2 (BRCA2 DNA repair associated)
- CA12 (carbonic anhydrase 12)
- CALM1 (calmodulin 1)
- CALM3 (calmodulin 3)
- CD320 (CD320 molecule)
- CD8B (CD8 subunit beta)
- CDC14B (cell division cycle 14B)
- CETN3 (centrin 3)
- CHRDL1 (chordin like 1)
- CIB2 (calcium and integrin binding family member 2)
- CLDN18 (claudin 18)
- COLEC11 (collectin subfamily member 11)
- COQ8B (coenzyme Q8B)
- CREBL2 (cAMP responsive element binding protein like 2)
- DDR1 (discoidin domain receptor tyrosine kinase 1)
- DLG3 (discs large MAGUK scaffold protein 3)
- DLGAP1 (DLG associated protein 1)
- DOCK2 (dedicator of cytokinesis 2)
- DSG2 (desmoglein 2)
- ELK1 (ETS transcription factor ELK1)
- ENPP1 (ectonucleotide pyrophosphatase/phosphodiesterase 1)
- EPHX2 (epoxide hydrolase 2)
- ESRRA (estrogen related receptor alpha)
- FETUB (fetuin B)
- FGA (fibrinogen alpha chain)
- FN3K (fructosamine 3 kinase)
- FTSJ1 (FtsJ RNA 2'-O-methyltransferase 1)
- GABRR2 (gamma-aminobutyric acid type A receptor subunit rho2)
- GNAI3 (G protein subunit alpha i3)
- GNB5 (G protein subunit beta 5)
- GNL3L (G protein nucleolar 3 like)
- GPX1 (glutathione peroxidase 1)
- HLA-DRA (major histocompatibility complex, class II, DR alpha)
- HMBS (hydroxymethylbilane synthase)
- IPO9 (importin 9)
- KIFBP (kinesin family binding protein)
- LINC00574 (long independently transcribed non-coding RNA 574)
- LINC01565 (long independently transcribed non-coding RNA 1565)
- MYL9 (myosin light chain 9)
- NAXD (NAD(P)HX dehydratase)
- PIGH (phosphatidylinositol glycan anchor biosynthesis class H)
- PIK3C2B (phosphatidylinositol-4-phosphate 3-kinase catalytic subunit type 2 beta)
- RAI14 (retinoic acid induced 14)
- RETREG2 (reticulophagy regulator family member 2)
- RPL39L (ribosomal protein L39 like)
- SENP6 (SUMO specific peptidase 6)
- SKP1 (S-phase kinase associated protein 1)
- TMEM230 (transmembrane protein 230)
